# K562 SL-327 10UM 24H

Organism: Homo sapiens
Source: Enrichr library Sciplex Drug Perturbation Signatures 2025
Set type: genes differentially expressed after treatment with a drug or compound
Resource: https://jaspar.elixir.no/

Up-regulated or higher (498):
CNOT10, MARCHF8, BMPR2, ANKLE2, CARS1, HNRNPM, FBXW7, PHIP, ENOSF1, PICALM, CREB3L2, SLC3A2, MCPH1, RIOK3, TMEM41B, CNOT6, SLC71A2, SEC24A, FCHSD2, DNM2, SNX3, STX8, ASXL1, BUB1, IL12RB2,
KLHL24, TRRAP, NPLOC4, IL23R, PIK3CA, RPS6KC1, HBG2, TET1, PTK2, EHBP1, HBG1, TMEM64, TRPS1, ACAD10, ELF2, SHLD1, DNAH8, RDX, DPH6, ZNF638, STK38, ANK1, DDIT3, PAN3, STAM,
UBA3, FBXO42, GIGYF2, ACER3, MLXIPL, USP15, SOX6, ABHD18, APBB2, SFXN5, SEL1L3, ANK3, PCSK6, MARCHF3, HBE1, FXN, LRRC7, SOS2, MAP2K4, DOCK9, SEC24D, IPO11, NCOA2, CORO1C, TMEM135,
SPATS2, VPS41, USP3, DENND4C, UBAC1, MORF4L1, TBC1D5, UBXN7, PROC, EMSY, USP37, RPTOR, GARRE1, USP32, CUX1, GAPVD1, KMT2B, DCAF10, GYPB, BCL6, RAD54L2, AHI1, WIPF2, EZH2, FANCA,
ELAPOR2, ADAMTSL4, GATAD2A, FBXO9, TLK1, CEP350, ATP11B, AK3, RPS27, ARID4B, GPR107, ACACA, ZMYM4, COP1, TBC1D22A, KLHL18, CENPF, PIGU, RSRP1, EIF2AK3, GTF2E2, STRN3, NFAT5, EXOC6, POLA1,
SLC22A23, KDM2A, SGMS1, GFPT1, SLC38A6, UBE2H, MED12, ESRRB, HMGCS1, SCAF11, STK24, TSC22D2, RORA, MBTD1, FNBP1, ZNF398, MON2, KMT2A, PNPLA8, IGSF1, GCLM, PPP6R3, BRAF, SBNO1, SENP1,
GCLC, ATAD5, LGR4, PRELID2, RNF10, DCAF6, SLC44A5, ZFP36L2, AGO3, ZNF431, UBR5, TFRC, SUSD1, CCDC138, NEK9, WTAP, RUNX1, AP2B1, ANKIB1, ST7L, RTN3, AGO2, ZFYVE28, ATAD2B, G3BP2,
PARD6B, CHPT1, SASH1, HYCC1, CHD9, MAP4, FASTKD1, QKI, TENM1, FASN, SMC6, HM13, TMEM116, RELN, ANO10, TRAM1, TIAM2, WDFY3, SMG6, STIM1, PHKB, ABCC1, KYAT1, ZNF644, VWDE,
RBM20, NKTR, MBD5, AFF1, RAI14, NPL, TRA2A, UBR1, GALK2, RAB8B, MOB1B, SGCG, APIP, CENPE, SRPK2, KLHL27, PAXBP1, PSMF1, ALKBH5, SACK1A, TNPO3, WDFY1, STRBP, GSE1, MYO9A,
MGRN1, AFG2A, ZNF609, MAU2, SPTB, SCAI, UGCG, RAB28, GTF3C1, LEPROT, SLC25A21, MAPK1, PPP6R2, SLC12A6, TP53, TRIR, EIF2AK1, GAB2, ZNF586, CNKSR3, AGL, ZNF445, DARS1, COG5, PAFAH1B1,
KANSL3, SNX8, SEC63, TEX2, USP33, COX20, NF1, PPM1H, JAK2, TNRC6C, ZNF652, ASCC1, AGPAT4, EPB41, KIF13A, BIRC6, TANGO2, TMEM245, PROS1, SPTA1, SPTLC2, TFB1M, PDSS2, PHACTR4, NR6A1,
EPS15, HECTD4, BTBD7, KMT2C, MAN1A1, ABCC4, FAM222B, DYRK1A, ANKRD26, CD2AP, RHCE, CAND1, PMEPA1, MFAP1, ARL15, RIPOR3, APPBP2, SLF1, EXOC4, SLC25A37, CRPPA, EZH1, ZER1, PTCD3, CDC42BPA,
ROBO2, MARK3, KAT2B, MRTFA, SPC24, RAB18, ZNF623, RHPN2, DEAF1, CYB5B, GANAB, KIAA0232, DBF4B, CUL7, LMBR1, UGDH, EPC2, WHRN, KDM5A, ATP1A4, PFKFB4, NMU, PRKAR1B, EEF2K, FAXDC2,
PDE7A, IGF2R, RNF213, DCP1A, TRAK1, DNAJC8, PLEKHA5, CHORDC1, MBOAT2, NUDT3, POLR2D, PPP4R3A, TMEM248, GDF11, BPTF, ARID3A, TAOK1, ITFG1, TRPM7, BCLAF3, EIF4E, CAMKMT, NCOA1, SLC2A13, PHF21A,
ATXN2L, BAZ1A, ARIH1, FBXL20, ATP11A, CLEC16A, LDLRAD3, ADGRB3, BCR, CUL5, NCOA3, ZNF804B, VPS13C, VPS54, XRN1, ELOVL6, NIPA1, SORT1, USP48, P4HA1, PARVB, DLG5, DPP10, CAPN7, MFSD2B,
GPAT3, LRRC61, SRSF11, LARP4B, GNB1, UBE2L3, GYPE, HIP1, ATP6V0E1, AK1, TCF12, SEC31A, FRRS1, RNF115, HERC4, TTBK2, AFF4, KSR1, GK5, HBZ, KIAA1958, JARID2, NEBL, SPAST, NUP210,
ESYT2, EPHB4, BCLAF1, CDK19, ST8SIA6, NVL, IL1R1, BICRAL, GPR75-ASB3, DNAJC6, TMEM165, RSU1, TAC4, GALNT10, DENND4A, CCAR1, MANBA, SNX29, FARS2, SIN3A, GTF2IRD1, BLVRB, KEL, PPP1R12A, ZNF148,
STAU2, EVI5, PTPRA, CHD6, RBM6, ANKRD12, PSMD5, TTC17, BRWD1, CACUL1, N4BP2L2, VPS13D, CNOT1, FAM193A, MRPS5, ZBTB20, FBXO22, SLC30A10, VPS51, MTPN, BMPR1A, MAPKBP1, RAPGEF2, TRNAU1AP, RHD,
LSM14A, WDR33, GRIPAP1, GGA1, SESN2, CHST11, SENP6, ABL1, USP6NL, AKR1A1, STEAP1B, CREB1, FLOT1, ACSM3, ELP4, LMNA, INTS6, YLPM1, CRLF3, CDK5RAP2, CRTC3, FAM13A, CASK, DNPEP, SSBP2,
ABHD5, GNPDA1, COPB2, ASH1L, ACTR3C, CALU, SND1, BCL7A, ZFAND3, SPPL2A, HIVEP1, SLC25A12, KMT2E, RNF215, CAPZA2, CYTH1, CPEB4, OSBPL6, TOP6BL, MYO18B, SORCS1, PCMT1, RABGAP1L

Down-regulated or lower (500):
GRAP2, DYNC1LI2, FNDC3A, ELP3, SEH1L, AGFG1, MARCHF6, MRPL20, SH2B3, RPL7L1, ACSL3, ARHGAP21, LRPPRC, ANTXR2, MAST4, RPSA, RPS14, HSP90AA1, POLR2B, ODF2, MICU1, RPN2, VTI1A, LDHA, H2AZ2,
KARS1, RFWD3, VDAC1, ZNF106, RO60, GTF2F1, PRMT3, MCM8, PPM1B, RRAS2, FGF13, GTPBP10, ANP32B, PFN1, TM9SF3, CNST, H3C4, CDCP1, CHD4, HECTD1, AURKAIP1, RPL13A, ATP2A3, EPHB6, HSP90AB1,
PDCD11, ANKRD17, GDI2, EIF3H, WWOX, RAD9A, GSR, MLLT10, SUMF2, EIF2S3, STAT5B, LOC112694756, APTX, MCU, ST6GAL1, ZNF394, NCKAP1, ANGPT1, GLG1, FAF1, XPO5, USP25, DLGAP3, AATF, ECPAS,
SYNJ2, ERI3, PRC1, EXT1, DOCK6, PRKCA, KCNQ5, BTBD1, WASF2, SFMBT2, KCNH5, KHDRBS1, ADGRE2, PPP2R5A, EIF4G3, CANT1, RMND5B, EIF1, CPED1, CASC3, LRIF1, RFX7, EIF3J, RAP1GDS1, AGPAT5,
SFPQ, MAP3K5, ATP2A2, PLCL1, TES, PTMA, WWC2, MRE11, TBC1D23, NEK1, DFFA, GABRE, SQSTM1, TRAPPC8, SLC30A6, PKN3, GIPR, RPL6, SFTPA2, RCL1, PPP1R9B, MLEC, SPAG9, DCHS2, CD55,
RBMX, FAM171A1, MCAM, ICE2, ACBD6, NOC2L, FXR1, ECM1, MTDH, SMARCA4, FRS2, STMP1, CERS6, EFTUD2, NLN, GPBP1, SCLT1, UBA6, RPLP0, CLASP2, XPC, PTGES3, PPARGC1B, PDS5A, UBE2R2,
EEF2, FDFT1, DDHD1, TUBB, KPNB1, GALNT5, NSMCE2, GBE1, SSB, ANKRD11, RAD51C, PIK3CB, COMMD10, CDC123, NCAM2, STAT5A, AP3B1, PTPN7, ERI1, PTBP2, NCR3LG1, PNPT1, ETV6, SPATA17, DDX10,
ITFG2, DOCK7, SDCCAG8, ASPH, POLR1B, STXBP5, SQLE, AK2, HSPA5, RPL15, RPS19, SRSF4, SLC38A1, FADS2, CDKAL1, FOSL1, SPRED1, FBXL17, MAPK14, ADAM10, LIN9, MED13, TAF4B, SPIDR, TNIK,
TAPBP, GOLGA2, BAIAP2L1, TOX4, UBE3A, TMEM230, TOPBP1, SLC20A1, CAVIN1, RHEB, MKLN1, TRIM24, CFAP20DC, HCFC1, ITGA2B, MSN, TOMM20, MAP2K1, RPS8, FOXJ3, MGAT5, ADGRV1, TMEM164, MYO3B, NFE2L2,
TPR, VMP1, TUBA1B, CDC25C, SACK1D, TIMP1, MICALL2, CCT6A, USP53, TJP1, ZFPM1, JAK1, RBM25, DIAPH1, SRGN, MECR, EIF4G1, ACO2, SNAP29, HMMR, WARS1, CTSC, ILF3, MBOAT7, GALNT11,
MACF1, FLNA, TCF25, EDARADD, PARK7, UBA2, PTBP1, ADGRE5, PWWP2A, LSG1, DROSHA, IFT88, TFCP2, CENPP, NUP107, RPL28, ETNK1, OTUD7B, GMPR, MTFR1, QPCTL, TGOLN2, LRRC41, INTS11, LYRM7,
AGO1, YAF2, KAT6A, EIF2B3, DMTF1, FBXL18, FBXO11, SPRED2, STYXL1, P4HB, ATG7, DDX17, INTS6L, DCAF1, PPIB, LRCH3, RHBDD2, ARHGAP6, SSR3, ITPR1, DLK1, RPL30, POLR2L, HMBOX1, RNF216,
LRRC8B, OXNAD1, ZEB2, HEATR1, SLC2A3, PSMD13, P2RX1, ATXN7L1, MTCL2, EIF3I, ATP6V0A1, PDLIM5, TALDO1, MEF2C, MKI67, SLC25A5, FUCA2, CALR, RPS9, CENPC, OS9, KDM4B, NCAPD2, VIM, MAP4K3,
DCAF7, SCARB1, BRK1, RPS2, IGF2BP1, RPL7, UGGT2, BACH2, RPL19, SERBP1, PDXDC1, NAA15, NSD1, POFUT3, ALDOC, RNF168, MYO1D, ROCK1, GAPDH, IMMP2L, PPIP5K2, SMYD3, NAP1L1, RNF24, CFAP161,
SSBP3, SLC1A5, DNMT3B, SLC6A6, RICTOR, DNAJC2, PJA2, ERCC8, LIN54, PRRC2C, PA2G4, TTF2, TCP1, NR2C2, IKBIP, NAT10, MRPS18B, SCAPER, CCSER2, ZDHHC20, DNAJC7, LMNB1, TOP2B, ACTG1, DNAJC11,
PRPF40A, FOXK2, MPC1, LUC7L, UBXN2A, TMEM131, DCAKD, DSG2, KIAA0319L, ECE1, YES1, RHOH, ODR4, CDH12, ATP5MC3, DAZAP1, CELF2, PRKDC, SMCHD1, SLCO2B1, CMSS1, REV3L, RBL1, CNIH3, BST2,
YIF1B, ARF1, PTEN, KHSRP, TOGARAM1, BCL2L1, CLNS1A, ANXA1, CASP8AP2, CEP295, TAMM41, RPS5, PHF14, TTC7B, ATF7IP2, MSI2, STAMBP, UBE4B, CLCN7, SMC4, POTEF, GFOD1, ENO1, SPTBN1, ZFPM2,
VCL, ZMYND8, OSBPL3, CCM2, CAPN2, VARS1, SZRD1, SAMSN1, LIMS1, SLC9A1, LARS2, COPS3, ATP2B1, ADAMTS3, PFKL, LBR, PAICS, UBN2, TYW1, NAMPT, PRKAA1, ARHGAP24, MGA, PITRM1, HSP90B1,
HPCAL1, CLIC1, VCP, PSMA1, XIAP, HLCS, HNRNPU, BAZ2A, TNFAIP8, ASPM, LRP12, MCM7, NFATC3, NUP155, KRT8, ST3GAL3, MTG2, SETX, STAT3, PBRM1, PSMD2, DDX46, LAPTM4B, POT1, MYDGF,
HOMER1, UBE4A, EYA3, MIA3, PLIN4, STON2, NIBAN1, CUTA, POLR3G, SEC61A1, EMC8, CFLAR, AGPS, ARHGAP18, URB1, COX8A, LDLR, IQGAP1, EIF5AL1, PKP4, NUP214, BHLHE40, SET, PDIA4, YIPF6
